Organism: Homo sapiens
Source: Harmonizome dataset PerturbAtlas Signatures of Differentially Expressed Genes for Gene Perturbations
Set type: gene perturbation
Association: gene-gene perturbation associations by differential expression of gene A following perturbation of gene B
Measurement: gene expression by RNA-seq

Increased expression (100):
UBE2N, DLEU7, DOK6, PIGC, TTN, AP1G2, PSMD1, TUBA1C, ITGA2, TRMT13, TEX47, TRPA1, H4C9, C12orf60, SESN3, SLC19A1, RASGRF2, FSIP2, STAG3, NOC2L, LRRTM3, FMO5, POLR2B, RPL10, AKAP6,
CPM, ATP10B, TSHR, TNK1, OR2H2, COG5, CYREN, AASS, PHIP, ATG7, SOCS2, SCN3A, BRD10, CD36, TEKTIP1, HEXIM1, SLC25A26, FAS, CALB1, SCAMP1, DMAC2L, WIPI1, HOXA7, TRAFD1, STK25,
DNAJC9, THBS1, ARSG, SYCP2, XRCC3, PAQR3, SPATA31H1, ACAP1, ENTREP1, PODXL, TMSB4X, CTNS, DEPP1, PPIL2, MPI, SIAH1, FRMD4A, RBBP4, ADH6, SPATA31G1, CYFIP1, MGST2, MTHFD2, BCL7A, FAM13A,
TCFL5, KLC4, TMEM198, PGAM2, CDK13, ERMP1, ETNK2, NUDT3, SERINC4, DNAAF8, EIF2S1, PAXIP1, TBPL1, ZNF546, FZR1, C14orf93, HTRA2, ATXN1, NQO2, TRPM3, RGS13, DNAH10, BDNF, SDR39U1, LMO7

Decreased expression (100):
TRIM59, INTS8, PMEL, LCORL, TTI2, ENOSF1, EXOSC9, POLG, BOLA1, FANCD2OS, LRRC41, SPATA21, MLX, PMCH, ITFG2, SNX32, PAQR4, KIF7, DCLRE1C, ADCY3, KLC1, LCTL, LRRC59, PRICKLE3, GSE1,
CCL15, OTUD4, CIMIP2A, NOSTRIN, CLCC1, VIL1, PIP4P1, H2BC15, ESCO2, DNASE1, PKMYT1, MATCAP2, TEFM, H1-4, FBXO11, FAM149B1, IFT80, STXBP5L, ZNF771, PHYKPL, HSD17B6, ZFHX3, SRR, TEX2, PDZD11,
DIS3, LHFPL5, MFSD11, MTMR2, ZNHIT3, IQCK, LTO1, IGSF6, ERCC1, SLC25A35, MYEF2, IFT20, TRIM14, NT5DC4, NECAB1, EME1, ZNF276, CCNA2, IFT22, RFXANK, UTS2, CLBA1, FRMD5, ACSBG1, ERN2,
TMPO, FADS1, SLC39A9, EIF2AK2, MYO1E, ERCC4, CD74, ITGAE, IDH1, SUPT20H, MCTP1, ANAPC10, OGN, SYNGR2, ZC3HAV1L, PIGL, GNB3, ETFDH, UBXN6, UTP23, PBK, RMDN3, ATF5, ARL10, CENPP

Gene list: Perturb_17690_KD_MDMX_SRP393452
KD perturbation targeting MDMX in uveal melanoma MEL202 cell line (Study accession: SRP393452) (PerturbAtlas)
